Organism: Mus musculus
Source: Enrichr library Drug Perturbations from GEO 2014
Set type: genes differentially expressed after treatment with a drug or compound
Resource: http://www.ncbi.nlm.nih.gov/geo/

Up-regulated or higher (509):
Acvr1c, Insyn1, Acvr2b, Hey2, D9Wsu90e, Gabrb3, Sox2ot, Igfbp3, Asgr1, Lhx6, Vps35l, Zbed4, Osr1, Dlx1, Agpat2, Slc38a9, H3c1, Dnajc18, Diras1, Hmcn1, Fam171a2, Ifitm2, Zic1, Itpka, Eif2s3y,
AI225934, Cald1, Mxra8, Pdzrn4, Fscn1, C2cd5, Cxcl1, Igf2, Ptprs, Prss23, Arhgap29, 2310066F23Rik, Zfand5, Sycp3, Eya1, Rin1, Ackr5, Maf, Trps1, Lasp1, Atp2b1, Ecm2, Nfkbiz, Pik3r3, Nfe2l3,
Tagln, Mef2d, D730035F11Rik, Mvb12b, Sphk1, Slc35d3, Pds5b, 1700120C14Rik, Cyp26b1, Bmp6, Tmem161a, Zfp983, Nedd1, Fezf2, Syt1, Ddx17, Sh3bgr, Palld, Ptprn2, Plat, Crym, Srrm3, Tmem198, Dcaf17, Pcdh15,
Rasgrf1, Tspan2, Cd44, Slitrk1, Prpf39, Ceacam1, Top2b, Dgkg, 4833406M21Rik, Med13, Prg4, Slc6a20a, Cacnb2, Abhd11os, Plekha4, Bltp1, Kitl, Socs3, Rras2, Ctxn3, Gmps, Elk3, Fubp1, H2-D1, Snora44,
Prdm16, Gm14066, Slc30a7, Agtpbp1, Gstt1, Cnot10, Epb41l2, Hspa1a, 0710001D07Rik, Mtrex, Sirpa, Slc38a6, Trim25, Gm19439, Ccn2, Rhoj, Gjc3, Kcnq2, Itgbl1, Fpr2, Syne1, Ccsap, Arpc5l, Ap2b1, Neurod1,
Abi3bp, Gm19494, Acta2, Ip6k1, Synpo2, Vamp1, Ccnd2, Arl13b, Vstm4, Slc12a5, Atoh7, Filip1l, Myl9, Hbb-b2, H2-Aa, Gm1976, Wfdc17, Adamts1, Mroh1, Gucy1a1, Ly6a, Lin7c, Wdr1, Adcy1, Ptgis,
Nrp1, Rabgap1l, Itih2, Gypc, Bend6, Nox4, Lum, Rgs20, Pde10a, Ddx3y, Entpd3, Zic2, Rbm5, Cox7b2, Vim, Kalrn, Pcdh20, Cdv3, Hdlbp, Tcl1b1, Gm20559, L1cam, Gm10419, Pmch, D330005C11Rik,
Nid1, Cnnm1, Fgfbp1, Pcdh19, Socs2, 9130004J05Rik, Snap29, Vgll3, Hspb1, Deptor, Slc13a4, Krt42, Mylk, Myh11, Uty, Mir9-2hg, 4921509J17Rik, Tomm7, Cnn1, Itga8, Nup58, Alas2, Zfp871, Rab11b, Auts2,
Map4, Chrna4, Peli1, Omd, H2-K1, Dclk1, Frzb, Lbp, Zfp955a, Ep400, Cep85, Aebp2, Wasf3, Spock2, Slc6a12, Brwd1, Vamp2, Cacna1a, Smpd4, Dlx2, Emilin1, Aplp2, Ttr, Vstm2l, Timeless,
Pln, Syncrip, THRC, Tgfbr3, Pf4, Xlr4b, BB211804, Stac3, Rnpc3, Pip5k1c, Lpp, Myocd, Scp2, Cpe, Wtip, Slc6a13, Mtr, Cdh8, Irf7, Ogn, Zfp939, Klhl4, Jade1, 1700038P13Rik, Sncaip,
Ptpn21, Atp6v0a1, AL023008, Ptgds, 5830474E16Rik, Rcan2, Rtn4rl1, 2700046A07Rik, Parp3, Abcg3, Zic3, Itih5, Ltbp1, Tmem64, Krtap12-1, Gm5089, Celf2, Emp3, Prox1, Ccl5, Foxg1, Snhg26, Rnf14, Gp1bb, Zfp60,
D10Ertd709e, Kctd16, Lrrk1, 5830443J22Rik, Nabp1, A930025H08Rik, Apaf1, Cdh1, Gdpd1, Kif5a, Cited2, Trabd2b, Unc5c, Lhfpl4, Mcur1, Rbm12b1, LOC75771, Nr4a3, Cgas, Zcwpw2, 9330121J05Rik, 9430064K01Rik, 4122401K19Rik, Pcdhb9, Pwwp2a,
Fbn2, Rab2b, Chd2, Dab2, Rad21, Iqgap1, LOC547349, Gm8126, 9230112D13Rik, Gm15527, Got1l1, Tpm2, Kcnj13, Crip1, Ilf3, Cfh, Slitrk2, Mrc1, C030013C21Rik, Isoc1, Slc26a4, Qrfpr, Srf, Rnf182, Sp8,
Nupr1, C2, Fcgr2b, Pnpt1, H2bc18, Tcf7l2, Nts, Aldh1a2, Iqgap2, Cnmd, Stxbp5l, Osmr, Gm5113, Ube2d-ps, Dlx6, Hivep2, Trpm3, Iqsec2, Epsti1, Nab2, Pawr, Rbfox1, Fbln1, Tbx18, Ddn,
Myh9, Gls, AI836737, Cytl1, St7l, Nufip2, Ddr2, Whamm, Tent5a, Tmem19, Trp53rkb, Cd300lb, A230009B12Rik, Prkacb, Atp1b2, Egr3, Ubxn7, Klf10, BC060267, Ccr6, Rn18s, Camk2a, Lrrtm3, AW209116, Col3a1,
6230424C14Rik, Gmip, Ndufv1, Prdm6, Gbx2, Bcl2a1a, Malat1, Serpina1c, Irak4, Rgs16, 4930447C04Rik, Zfp800, Shox2, Nup153, Lrfn2, Moxd1, Scn2b, Hnrnpab, Slc2a12, Fmod, Gulp1, Ppp1r3d, Mgp, Adamtsl3, Cntn3,
Slc13a3, Kcnd3, Tbx3, Arpp21, 9330159F19Rik, Hspa13, Bcl2l2, Marchf1, Lox, Bcl11b, Foxc2, 5830469G19Rik, Elovl4, 2810001G20Rik, Ranbp3l, Rtn4, Pcnx2, Hmgcs2, Rorb, Rab3c, Hba-a1, Grin2b, Fto, Ahsa1, S100a11,
Speer4cos, Nrgn, Mospd3, C330006P03Rik, Myom1, A330041D05Rik, Cabp7, Smc6, Cxcl12, Fam76b, Prune1, Afg3l2, Lhx2, Snhg10, Foxp1, Mtcl3, Foxc1, Hspa8, A330076H08Rik, 5031426D15Rik, Calcrl, Sox11, Gas5, Cdk5r1, Col1a2,
Nsun4, Dgki, Thbd, Edn3, Kctd8, BC023969, Tenm4, Col23a1, Ccl6, Crabp2, C85445, Nr2f2, Ergic2, C1ql3, Abca3, Pus7, Sowaha, Atrx, Marveld3, Mss51, Sln, Tac2, Tro, Kdm5d, Dcun1d1,
Cflar, Fosl2, Fos, Hcrt, Rtn4rl2, Zfp68, AW742635, Ift56, Pcx, Mpzl2, Masp2, Insl5, Mblac1, Aebp1, Fbln5, Slc22a6, Itga9, Pcolce, 9330121K16Rik, Acad9, Gm19645, Tm4sf1, Ccn3, Stxbp1, Dsg2,
Sntb2, Serpinh1, Ckap4, Dhcr24, Washc4, Col5a1, Rfx3, Hspa1b, Mapk8

Down-regulated or lower (919):
2010320M18Rik, 2210419D22Rik, 2700079J08Rik, 2900002J02Rik, 4632427E13Rik, 4831407H17Rik, 4833412C15Rik, 4930423K06Rik, 4930431P03Rik, 4930442H23Rik, 4930518I15Rik, 4930524C18Rik, 4930549G23Rik, 4930570G19Rik, 4933431E20Rik, 5031439G07Rik, 5033417F24Rik, 5330439B14Rik, 5730409E04Rik, 6330531I01Rik, 8030447M02Rik, 9330154F10Rik, 9430047L24Rik, A530053G22Rik, A830082N09Rik,
AA409749, Aars1, Aass, Loricrin, Abca2, Abcb9, Abcc10, Abcc8, Abcd4, Abcf1, Abcf3, Abhd16a, Abtb1, Abtb2, Acad9, Acat3, Ace2, Ache, Acin1, Actr5, Acvr1c, Acvrl1, Adamts16, Adamts2, Adamtsl4, Adat1,
Adcy7, Add2, Adgra1, Adipor1, Adm, Aen, Afg3l2, Agtr2, Agtrap, AI661453, Ajap1, Akna, Akt1s1, Aldh18a1, Aldh1a1, Aldh1a7, Alkbh2, Alox12b, Alox8, Amer2, Amotl1, Ampd2, Anapc15, Ankrd11, Ankrd42,
Ankrd55, Ankrd6, Anks3, Anxa1, Anxa5, Dao, Ap3b2, Ap3m2, Ap5s1, Apbb3, Aplp2, Apol8, Arap1, Arhgap27, Arid4b, Arih2, Arl2bp, Armc6, Armc9, Arrdc2, Asb13, Asb4, Asl, Asphd1, Aste1,
Atg101, Atl2, Atp9a, AW551984, B230209E15Rik, B4galt2, B4galt4, Bach2, Bag2, Baiap3, BC002230, BC005764, BC017158, BC037034, BC046404, BC048546, BC051142, BC059841, Bcat1, Bcl9, Bend7, Best1, Bnip5, Borcs6, Bpgm,
Brms1, Brsk2, Bscl2, Bub3, Bzw1, C130021I20Rik, C1qc, C1ql2, C230034O21Rik, C77370, C78549, C80120, Ca7, Hpca, Cacng5, Calb2, Capns1, Cast, Cbln1, Ccdc160, Ccdc166, Ccdc61, Ccdc91, Ccdc92, Ccdc97,
Cckar, Ccm2, Ccnd3, Ccne2, Cd164l2, Cd2bp2, Cd320, Cd46, Cd68, Cd99l2, Cdc37, Cdc42ep4, Cdc50a, Cdh10, Cdh8, Cdhr3, Cdk14, Cdk18, Cdr2, Cds2, Celsr3, Cenpb, Cenpo, Cep41, Cetn4,
Cfap20dc, Cfap298, Cgn, Cgref1, Chd4, Chga, Chid1, Chn1, Chpf2, Chrna2, Chrna4, Chrna5, Chrna6, Chst8, Ciapin1, Ciz1, Ckmt1, Clasp2, Clgn, Clic6, Clstn1, Clstn2, Cltb, Clvs2, Cmtr1,
Cmtr2, Cnbd2, Cnksr2, Cnpy3, Cntfr, Cog4, Col11a2, Commd9, Comtd1, Coro1c, Cox5b, Cpap, Cplx1, Cpne6, Cpt1a, Crb1, Creg2, Crocc, Crtam, Cry2, Crygf, Cryl1, Csf3r, Csnk1d, Csnk1g2,
Csnk2a1, Cstad, Ctnna2, Ctsa, Ctsz, Cttn, Cttnbp2nl, Cwf19l2, Cxcl13, Cyba, Cyp27a1, Cyp4f13, Cyp4f16, Cyth4, D2hgdh, D430040D24Rik, D8Ertd51e, Daam1, Dach2, Dbnl, Dcaf12, Dcaf15, Dcaf5, Dcun1d2, Ddc,
Ddx31, Ddx46, Ddx49, Decr2, Derl3, Deup1, Dgcr6, Dgkz, Cit, Dhrs1, Dhrs4, Dhx35, Dipk1b, Dlc1, Dlgap1, Dlk1, Dll3, Dmd, Dmp1, Dmrta2, Dnaaf11, Dnaaf8, Dnah1, Dnaja3, Dnajc11,
Dohh, Drd2, Dtd2, Dusp15, Dydc2, Dysf, Ebf1, Ebf2, Efhc2, Ehbp1l1, Eif2b2, Eif2s1, Eif3a, Eif4b, Eif4e3, Elac1, Elapor1, Elovl7, Emc1, Eme2, Emilin2, Eml1, En1, Enho, Entpd5,
Epb41l1, Epb41l4a, Epha10, Ephb6, Erap1, Erdr1x, Ergic1, Esf1, Etnppl, Evc, Evpl, Ewsr1, Exosc1, Extl1, Fads2, Fam131b, Fam163a, Fam177a2, Fam181a, Fance, Fank1, Farp2, Fbf1, Fbl, Fermt3,
Fhip2a, Fkbp5, Flot1, Fndc10, Foxa2, Foxk2, Foxred1, Fpgs, Frmpd1, G530011O06Rik, Gabarapl1, Galc, Galk1, Galk2, Galnt10, Galnt6, Galnt9, Ganc, Gas2l3, Gatad2b, Gch1, Gchfr, Gdap1, Gdap1l1, Ghdc,
Gjb1, Gkn1, Gkn3, Gla, Glb1, Gli1, Glipr1, Glra2, Gm10308, Gm10421, Gm10609, Gm10627, Gm10835, Gm14169, GM19482, Gm2155, Gm2a, Gm4793, Gm6644, Gm9735, Gm9895, Gmfb, Gmppa, Gnb4, Gng4,
Gpatch11, Gpd1, Gpld1, Gpn1, Gpr17, Gprin2, Grap, Greb1, Grik3, Grip1, Grm4, Gse1, Gstz1, Gtf2f1, Gtpbp1, Gucy2c, Guf1, H13, H2-DMb2, H2az2, Hcn2, Hcrtr1, Hdac10, Hdgfl2, Hdc,
Hectd3, Hepacam, Hes6, Hfe, Hhatl, Hirip3, Hk3, Hpcal1, Hsbp1l1, Hsd17b10, Hsd17b4, Hspa14, Hspb6, Htr1a, Htr1d, Icam1, Ide, Ift140, Ighm, Il15ra, Il16, Il17ra, Il1rapl2, Il27ra, Inca1,
Inf2, Ino80b, Inpp4a, Rif1, Ipo11, Irgm2, Irs4, Isy1, Itch, Itk, Jak1, Jak3, Jakmip1, Kars1, Kcna5, Kcnf1, Kcng4, Kcnh8, Elk3, Kcnip1, Kctd5, Kidins220, Kif22, Kifc3, Klc4, Klf3,
Klf9, Klhdc4, Klk6, Krt18, L3hypdh, Lama3, Lamtor1, Laptm5, Large1, Lcmt2, Lemd2, Lgals3bp, Lgals9, Lhfpl5, Lhx5, Lin7b, Lingo2, LOC100861749, LOC171588, LOC547349, LOC552912, Lrp3, Lrrfip1, Lrrn2, Lss,
Lyz1, M6pr, Mab21l1, Magel2, Map4k1, Mapre1, Ebf3, Marchf2, Matcap1, Mbd4, Mbnl3, Mcm2, Mela, Metrn, Mettl21a, Mettl6, Mia, Micu1, Mims2, Mindy4, Mknk1, Mks1, Mlc1, Mpp2, Mpst,
Mrap2, Mrgpre, Mri1, Mrnip, Mrpl54, Mrpl9, Msantd3, Msto1, Mag, Mtch2, Mto1, Mtus1, Mvd, Mvk, Mvp, Mxd4, Myh14, Myh7, Myh7b, Myl1, Myl6, N28178, Naa35, Nacad, Nap1l4,
Napb, Naprt, Nat1, Nbeal2, Ncald, Ncbp2, Ncf4, Neurl1a, Nf2, Nfasc, Nfatc2, Nfatc3, Nicol1, Nipal4, Nkain1, Nlgn3, Noc4l, Nol3, Nomo1, Nos1, Notch4, Cnp, Npvf, Nr1d1, Nr3c1,
Nr4a2, Nrip2, Nsfl1c, Ntn1, Ntrk3, Ntsr1, Nubp2, Nudc, Nudt6, Nxn, Nxnl2, Oasl2, Odf2, Ofd1, Olfml3, Oprk1, Orai2, Otor, Otub1, Pak3, Parp1, Particl, Pax3, Pax7, Paxip1,
Pcdh10, Pcdhb21, Pcdhb22, Pcsk2, Pcsk5, Pcx, Pdhb, Pecr, Peds1, Penk, Pgap6, Pgd, Pgs1, Phb1, Phf3, Phgdh, Phkg1, Pick1, Pigt, Pigz, Pik3r2, Pink1, Pip5kl1, Pisd, Pitpnm3,
Pitx3, Pkm, Pkn1, Plekhd1, Plin5, Plk3, Plppr5, Plxdc1, Pofut2, Pold3, Pole3, Polr3b, Pomgnt2, Pomt1, Pomt2, Pon2, Postn, Pou3f1, Pou4f1, Ppcs, Ppil2, Ppp1r16a, Ppp1r1b, Ppp1r9a, Ppp2r5e,
Ppp4r1l-ps, Prep, Prkag1, Prkar1b, Prkcz, Prmt2ip, Prpf40a, Prph, Prr3, Prrt3, Prss35, Psmb9, Psmd4, Pstpip1, Ptdss1, Ptdss2, Ptgr2, Ptp4a3, Ptpdc1, Ptpn5, Ptpn6, Ptprn, Ptprn2, Pus7l, Pwp2,
Pwwp3a, Pxn, Pygm, R3hcc1, Rab2a, Rab37, Rab39b, Rab3c, Rabep2, Racgap1, Rad54l2, Ralb, Rapgef3, Rassf5, Rbbp8, Rbm38, Rbm39, Rcc2, Rdh13, Reno1, Resf1, Ret, Rexo4, Rfc3, Rftn1,
Rgma, Rgs11, Rhbdd2, Rims3, Riox2, Ripply2, Rit2, Rnf169, Rnh1, Rock1, Rpl14, Rpl3, Rps10, Rps6ka1, Rps6kb2, Rrp1, Rrp12, Rrp36, Rsph4a, Rtn4ip1, Rufy2, Rwdd3, Rxrg, Safb, Samd10,
Samd8, Sart1, Sbf1, Sbsn, Scmh1, Scn1a, Scn9a, Sdc3, Sdk2, Sdr42e1, Sdsl, Sec14l2, Sec16a, Septin6, Sertm1, Sfrp5, Sgk1, Sgk2, Sgsm2, Sh3bp4, Sh3kbp1, Siae, Sigirr, Silc1, Sipa1,
Slc10a4, Slc12a9, Slc15a2, Slc16a9, Slc25a1, Slc27a1, Slc2a10, Slc2a5, Slc38a10, Slc39a3, Slc39a4, Slc43a2, Slc4a3, Slc6a17, Slc6a4, Slc6a7, Slc6a9, Slk, Slx9, Smarcc2, Smc2os, Smok3a, Smox, Smyd3, Snapc1,
Snapc2, Sncg, Snora5c, Snord22, Snrnp70, Snrpd3, Snx11, Snx22, Snx8, Sod1, Sorcs3, Xdh, Sp100, Spsb4, Sptlc1, Srd5a3, Add1, Srpk2, Srpk3, Srprb, Srpx2, Srrm4, Srxn1, Ssbp2, Sst,
Stard3, Stat5a, Steap4, Stk32c, Stk36, Stk39, Stn1, Strbp, Stxbp6, Suds3, Sult4a1, Sumo3, Supt5, Suz12, Syngr1, Syngr3, Syt13, Tacr3, Tap2, Tax1bp3, Tbc1d10c, Tbc1d17, Tbc1d22a, Tbcb, Tbcd,
Tchp, TCTE3, Tctn1, Tdg, Terf2ip, Tex264, Tfb1m, Tfcp2, Tgfbr3l, Th, Thoc5, Thsd7a, Thsd7b, Tk2, Tlcd3b, Tln1, Tlr2, Tmem141, Tmem158, Tmem179, Tmem191, Tmem219, Tmem254, Tmem268, Tmx4,
Tnfaip8l2, Tnip2, Tom1l1, Tom1l2, Tpcn2, Tpd52l1, Tpgs1, Tpm3, Tppp3, Traf5, Trap1, Trav12n-1, Trav3-3, Trem2, Trf, Trim30a, Trim45, Trmt112, Tro, Trpc3, Trpc6, Trpm1, Trpt1, Tsc1, Tspan17,
Tspan9, Tsr3, Ttc27, Ttc6, Ttf2, Ttll9, Ttpa, Tub, Txnrd3, Tyk2, Uap1l1, Ube2d-ps, Ube2l3, Ube3d, Ubxn10, Uck2, Ucp2, Ufsp1, Unc45a, Use1, Usf1, Ushbp1, Usp20, Usp30, Usp4,
Utp25, Vars1, Vash1, Vip, Vmac, Vps13b, Vps51, Vps52, Vps54, Wars2, Wbp1l, Wdfy1, Wdr26, Wdr5, Wdr54, Wdr89, Wdr91, Wfs1, Wif1, Wscd2, Xaf1, Xist, Xkrx, Xylb, Yars1,
Ywhae, Zc3h4, Zfp14, Zfp142, Zfp266, Zfp27, Zfp3, Zfp318, Zfp418, Zfp454, Zfp467, Zfp61, Zfp787, Zfp790, Zgpat, Zwint, Zyx

Gene list: methylphenidate mus musculus gpl11180 gse33619 chdir
Study: GSE33619
